Gene set: AB-72-EP76_0.1uM
Species: Homo sapiens
Database: Harmonizome dataset NIBR DRUG-seq U2OS MoA Box Gene Expression Profiles
Description: Dose=0.1uM, Prinaberel, Estrogen Receptor (ER) beta Agonists targeting ESR2 (Novartis, 656954)
Link: https://pubchem.ncbi.nlm.nih.gov/compound/656954
Set type: drug perturbation
Association: gene-drug perturbation associations by differential expression of gene following drug perturbation
Measurement: gene expression by RNA-seq

Increased expression (10):
- CCT7 (chaperonin containing TCP1 subunit 7)
- PHPT1 (phosphohistidine phosphatase 1)
- RPS15 (ribosomal protein S15)
- MRPL37 (mitochondrial ribosomal protein L37)
- SELENOM (selenoprotein M)
- COX8A (cytochrome c oxidase subunit 8A)
- BLVRB (biliverdin reductase B)
- RNASEK (ribonuclease K)
- LGALS1 (galectin 1)
- PDLIM4 (PDZ and LIM domain 4)

Decreased expression (29):
NIT1 SHCBP1 ITM2C NME1-NME2 PHYKPL SMG1 DAB2 RPL3 ERC2 SPPL3 TUBB6 ZNF263 SVBP MRM3 S100A10 CAPN2 PPP2CB HNRNPA2B1 PARN ANXA7 HNRNPH3 RAB5IF EDEM2 RNF213 EIF3I
HAX1 PSMD1 VIM HNRNPAB
